Organism: Homo sapiens
Source: Harmonizome dataset NIBR DRUG-seq U2OS MoA Box Gene Expression Profiles
Set type: drug perturbation
Association: gene-drug perturbation associations by differential expression of gene following drug perturbation
Measurement: gene expression by RNA-seq

Increased expression (53):
KISS1, ATP6V0B, TGM2, HDAC5, TIMP1, MT2A, HMGA1, GUK1, ITGB5, RPS5, NPC2, ITPA, SAA2, RPL13A, ID3, FKBP1A, TNFRSF12A, RHOC, FAU, RPS3, ACRV1, NNMT, BEX2, C12orf57, RPL27A,
SSR4, CD59, EIF3K, RPL18, CHAMP1, ARPC1B, MYL2, RPS9, UBB, CD63, RPL15, ARPC4-TTLL3, AUP1, RPLP1, MZT2A, MFSD2B, AMDHD2, DDX41, APOBEC3B, RPS19, RPS10, S100A11, MMP9, MRPL13, RPS16,
RPL28, RPL36, IFITM3

Decreased expression (34):
- TMSB4X (thymosin beta 4 X-linked)
- KRT75 (keratin 75)
- TPM1 (tropomyosin 1)
- TAGLN (transgelin)
- S100A10 (S100 calcium binding protein A10)
- SNAPC1 (small nuclear RNA activating complex polypeptide 1)
- NPPB (natriuretic peptide B)
- CALB2 (calbindin 2)
- HNRNPDL (heterogeneous nuclear ribonucleoprotein D like)
- ALOX5 (arachidonate 5-lipoxygenase)
- CPA4 (carboxypeptidase A4)
- APLP1 (amyloid beta precursor like protein 1)
- MARCKSL1 (MARCKS like 1)
- GSTM4 (glutathione S-transferase mu 4)
- HRCT1 (histidine rich carboxyl terminus 1)
- P4HA2 (prolyl 4-hydroxylase subunit alpha 2)
- GLIPR2 (GLI pathogenesis related 2)
- ANXA2 (annexin A2)
- SFPQ (splicing factor proline and glutamine rich)
- GP6 (glycoprotein VI platelet)
- CLU (clusterin)
- TRIM16 (tripartite motif containing 16)
- KRT80 (keratin 80)
- PDLIM1 (PDZ and LIM domain 1)
- PFDN1 (prefoldin subunit 1)
- KRT17 (keratin 17)
- COL1A1 (collagen type I alpha 1 chain)
- GLS2 (glutaminase 2)
- EDN2 (endothelin 2)
- SPARC (secreted protein acidic and cysteine rich)
- TUBB2A (tubulin beta 2A class IIa)
- GALNT2 (polypeptide N-acetylgalactosaminyltransferase 2)
- FSTL1 (follistatin like 1)
- FBXO2 (F-box protein 2)

Gene list: CC-01-PR23_10uM
Dose=10uM, Saredutant, Tachykinin NK2 Antagonists targeting TACR2 (Novartis, 104974)
Link: https://pubchem.ncbi.nlm.nih.gov/compound/104974
